Gene list: amiprilose-4000
Species: Homo sapiens
Database: Harmonizome dataset CMAP Signatures of Differentially Expressed Genes for Small Molecules
Set type: small molecule perturbation
Association: gene-small molecule associations by differential expression of gene following small molecule perturbation
Measurement: gene expression by microarray

Increased expression (100):
- ACSM3 (acyl-CoA synthetase medium chain family member 3)
- GAL3ST4 (galactose-3-O-sulfotransferase 4)
- MTMR1 (myotubularin related protein 1)
- KIAA0319L (KIAA0319 like)
- EXOC7 (exocyst complex component 7)
- UBA7 (ubiquitin like modifier activating enzyme 7)
- FUBP1 (far upstream element binding protein 1)
- RGS4 (regulator of G protein signaling 4)
- RRP9 (ribosomal RNA processing 9, U3 small nucleolar RNA binding protein)
- SNCA (synuclein alpha)
- EGR1 (early growth response 1)
- APOM (apolipoprotein M)
- PTBP3 (polypyrimidine tract binding protein 3)
- RALGAPA1 (Ral GTPase activating protein catalytic subunit alpha 1)
- MFHAS1 (multifunctional ROCO family signaling regulator 1)
- MDM4 (MDM4 regulator of p53)
- KLF6 (KLF transcription factor 6)
- ZNF24 (zinc finger protein 24)
- HIPK3 (homeodomain interacting protein kinase 3)
- TLE2 (TLE family member 2, transcriptional corepressor)
- LZTS1 (leucine zipper tumor suppressor 1)
- NFATC3 (nuclear factor of activated T cells 3)
- IFT70A (intraflagellar transport 70A)
- GSK3A (glycogen synthase kinase 3 alpha)
- TRPC1 (transient receptor potential cation channel subfamily C member 1)
- PPIP5K1 (diphosphoinositol pentakisphosphate kinase 1)
- TFCP2L1 (transcription factor CP2 like 1)
- NF1 (neurofibromin 1)
- PRKCI (protein kinase C iota)
- THOC5 (THO complex subunit 5)
- ARG1 (arginase 1)
- TMC6 (transmembrane channel like 6)
- ADARB1 (adenosine deaminase RNA specific B1)
- UTP18 (UTP18 small subunit processome component)
- SUGP1 (SURP and G-patch domain containing 1)
- KCNJ3 (potassium inwardly rectifying channel subfamily J member 3)
- SNRNP200 (small nuclear ribonucleoprotein U5 subunit 200)
- CD58 (CD58 molecule)
- IL12A (interleukin 12A)
- WNK1 (WNK lysine deficient protein kinase 1)
- ZNF695 (zinc finger protein 695)
- SOS2 (SOS Ras/Rho guanine nucleotide exchange factor 2)
- OXCT2 (3-oxoacid CoA-transferase 2)
- RNF39 (ring finger protein 39)
- ADCK2 (aarF domain containing kinase 2)
- CBFA2T2 (CBFA2/RUNX1 partner transcriptional co-repressor 2)
- SLC25A37 (solute carrier family 25 member 37)
- GUSBP3 (GUSB pseudogene 3)
- MED28 (mediator complex subunit 28)
- CRY2 (cryptochrome circadian regulator 2)
- IL32 (interleukin 32)
- RRP12 (ribosomal RNA processing 12 homolog)
- TDRD1 (tudor domain containing 1)
- VCX2 (variable charge X-linked 2)
- ZNF573 (zinc finger protein 573)
- CDC42 (cell division cycle 42)
- KLHL1 (kelch like family member 1)
- RASAL2 (RAS protein activator like 2)
- ABCA2 (ATP binding cassette subfamily A member 2)
- ENTPD4 (ectonucleoside triphosphate diphosphohydrolase 4)
- CASP8 (caspase 8)
- FCGBP (Fc gamma binding protein)
- TFAP2C (transcription factor AP-2 gamma)
- AAGAB (alpha and gamma adaptin binding protein)
- ERCC4 (ERCC excision repair 4, endonuclease catalytic subunit)
- ST7L (suppression of tumorigenicity 7 like)
- GTF2H2B (general transcription factor IIH subunit 2B (pseudogene))
- PHLDB1 (pleckstrin homology like domain family B member 1)
- DTNA (dystrobrevin alpha)
- CEP295 (centrosomal protein 295)
- LRP1 (LDL receptor related protein 1)
- SP1 (Sp1 transcription factor)
- DPF3 (double PHD fingers 3)
- SRSF5 (serine and arginine rich splicing factor 5)
- THBS3 (thrombospondin 3)
- BEND5 (BEN domain containing 5)
- ITGB3 (integrin subunit beta 3)
- PHTF2 (putative homeodomain transcription factor 2)
- TGFB2 (transforming growth factor beta 2)
- TSPAN8 (tetraspanin 8)
- NAV3 (neuron navigator 3)
- MYRIP (myosin VIIA and Rab interacting protein)
- MYBPC3 (myosin binding protein C3)
- NOL10 (nucleolar protein 10)
- PDE4DIP (phosphodiesterase 4D interacting protein)
- RHOBTB3 (Rho related BTB domain containing 3)
- NPFFR1 (neuropeptide FF receptor 1)
- MCF2L (MCF.2 cell line derived transforming sequence like)
- PTPRN2 (protein tyrosine phosphatase receptor type N2)
- SIRT4 (sirtuin 4)
- EML3 (EMAP like 3)
- SIT1 (signaling threshold regulating transmembrane adaptor 1)
- KLHL22 (kelch like family member 22)
- IL13 (interleukin 13)
- ZNF440 (zinc finger protein 440)
- IL11 (interleukin 11)
- SMAD4 (SMAD family member 4)
- VAMP1 (vesicle associated membrane protein 1)
- SYMPK (symplekin scaffold protein)
- PPFIA3 (PPFI scaffold protein A3)

Decreased expression (94):
- AGO4 (argonaute RISC component 4)
- ALOX12 (arachidonate 12-lipoxygenase, 12S type)
- ALOX12P2 (arachidonate 12-lipoxygenase pseudogene 2)
- ALOX15B (arachidonate 15-lipoxygenase type B)
- ANG (angiogenin)
- APBB3 (amyloid beta precursor protein binding family B member 3)
- AXIN1 (axin 1)
- BFSP1 (beaded filament structural protein 1)
- BST1 (bone marrow stromal cell antigen 1)
- BTF3P11 (basic transcription factor 3 pseudogene 11)
- C1orf21 (chromosome 1 open reading frame 21)
- CAPN15 (calpain 15)
- CCDC71 (coiled-coil domain containing 71)
- CD34 (CD34 molecule)
- CGREF1 (cell growth regulator with EF-hand domain 1)
- CNGB3 (cyclic nucleotide gated channel subunit beta 3)
- CNR2 (cannabinoid receptor 2)
- COL9A3 (collagen type IX alpha 3 chain)
- CPPED1 (calcineurin like phosphoesterase domain containing 1)
- DAGLA (diacylglycerol lipase alpha)
- DDX54 (DEAD-box helicase 54)
- DEF6 (DEF6 guanine nucleotide exchange factor)
- DGCR11 (DiGeorge syndrome critical region gene 11)
- DNAJC28 (DnaJ heat shock protein family (Hsp40) member C28)
- EDN1 (endothelin 1)
- EGLN3 (egl-9 family hypoxia inducible factor 3)
- ELOA2 (elongin A2)
- EPN1 (epsin 1)
- FKBP5 (FKBP prolyl isomerase 5)
- FLJ21369
- FLVCR2 (FLVCR choline and putative heme transporter 2)
- FRMPD1 (FERM and PDZ domain containing 1)
- FRS3 (fibroblast growth factor receptor substrate 3)
- GPC3 (glypican 3)
- GRM4 (glutamate metabotropic receptor 4)
- HIVEP3 (HIVEP zinc finger 3)
- HOXC13 (homeobox C13)
- HOXC8 (homeobox C8)
- HSD17B14 (hydroxysteroid 17-beta dehydrogenase 14)
- HSD17B8 (hydroxysteroid 17-beta dehydrogenase 8)
- HTR1D (5-hydroxytryptamine receptor 1D)
- IGLL1 (immunoglobulin lambda like polypeptide 1)
- ITGAL (integrin subunit alpha L)
- KIRREL1 (kirre like nephrin family adhesion molecule 1)
- KLF13 (KLF transcription factor 13)
- KRT33A (keratin 33A)
- LHPP (phospholysine phosphohistidine inorganic pyrophosphate phosphatase)
- LMTK1 (lemur tail kinase 1)
- LOC390998
- LOC729164
- LPAR6 (lysophosphatidic acid receptor 6)
- LRRC15 (leucine rich repeat containing 15)
- LRRTM2 (leucine rich repeat transmembrane neuronal 2)
- LYL1 (LYL1 basic helix-loop-helix family member)
- MFSD12 (major facilitator superfamily domain containing 12)
- MGP (matrix Gla protein)
- MNMIP1 (manchette microtubule inner protein 1)
- MON1B (MON1 vesicular trafficking associated B)
- MYL5 (myosin light chain 5)
- MYLIP (myosin regulatory light chain interacting protein)
- NAG18
- NDUFAF5 (NADH:ubiquinone oxidoreductase complex assembly factor 5)
- NLGN1 (neuroligin 1)
- NTSR1 (neurotensin receptor 1)
- NUP62CL (nucleoporin 62 C-terminal like)
- OBSCN (obscurin, cytoskeletal calmodulin and titin-interacting RhoGEF)
- ODF2 (outer dense fiber of sperm tails 2)
- PAQR5 (progestin and adipoQ receptor family member 5)
- PAQR6 (progestin and adipoQ receptor family member 6)
- PDE6B (phosphodiesterase 6B)
- PDE8B (phosphodiesterase 8B)
- PLAC8 (placenta associated 8)
- PLCG2 (phospholipase C gamma 2)
- PMCHL1 (pro-melanin concentrating hormone like 1 (pseudogene))
- PTPRS (protein tyrosine phosphatase receptor type S)
- RNF126P1 (ring finger protein 126 pseudogene 1)
- RNF19A (ring finger protein 19A, RBR E3 ubiquitin protein ligase)
- SAYSD1 (SAYSVFN motif domain containing 1)
- SLAMF7 (SLAM family member 7)
- SLC16A6 (solute carrier family 16 member 6)
- SLC6A9 (solute carrier family 6 member 9)
- SLC7A9 (solute carrier family 7 member 9)
- SMR3A (submaxillary gland androgen regulated protein 3A)
- SSTR4 (somatostatin receptor 4)
- SYNPO (synaptopodin)
- TAP1 (transporter 1, ATP binding cassette subfamily B member)
- TESPA1 (thymocyte expressed, positive selection associated 1)
- TTLL1 (TTL family tubulin polyglutamylase complex subunit L1)
- UAP1L1 (UDP-N-acetylglucosamine pyrophosphorylase 1 like 1)
- VEGFB (vascular endothelial growth factor B)
- VGLL3 (vestigial like family member 3)
- WNT1 (Wnt family member 1)
- ZCWPW1 (zinc finger CW-type and PWWP domain containing 1)
- ZXDB (zinc finger X-linked duplicated B)
